Gene list: NR4A2
Species: Homo sapiens
Database: Harmonizome dataset CM4AI KOLF21J CRISPRi Gene Perturbation Atlas
Description: nuclear receptor subfamily 4, group A, member 2. This gene encodes a member of the steroid-thyroid hormone-retinoid receptor superfamily. The encoded protein may act as a transcription factor. Mutations in this gene have been associated with disorders related to dopaminergic dysfunction, including Parkinson disease, schizophernia, and manic depression. Misregulation of this gene may be associated with rheumatoid arthritis. Alternatively spliced transcript variants have been described, but their biological validity has not been determined. [provided by RefSeq, Jul 2008] (NCBI Entrez Gene Database, 4929)
Set type: gene perturbation
Association: gene-gene perturbation associations by differential expression of gene A following perturbation of gene B
Measurement: gene expression by RNA-seq

Increased expression (209):
PCDHA7 MS4A4E OR52H1 XAF1 TXNDC2 NDST4 DPEP2 UPB1 PEAR1 AGTR1 CD6 CST11 CD300LG CD300E FPR1 NRN1 MS4A6E NTRK1 TMPRSS11A ELF4 SH2D7 MBD3L3 TCP11 B3GNT8 TRPC5OS
MPL MRC1 ZAP70 OVCH1 PRDM1 TTLL8 BDKRB2 PCDH8 LYVE1 TYRP1 ASB12 ASB10 GABRA1 GYPB TGFB2 GADL1 ARSH POMC LRTM3 CCN3 PHF24 PTH1R SOHLH1 CAPN9 PNLIPRP3
CSN1S1 PDF CPHXL2 MPIG6B ELOA2 OR9H1 CIMIP2C PNMA6E LINC02268 MINDY4B CIBAR2 IHO1 TEX13D RDH8 TBX10 MYOT C1QL2 MC1R C10orf67 FCGR2A AKR1D1 TRIM63 COX6B2 PIWIL1 CDK5R2
CCR9 HTR3B ARL14EPL PRDM7 OOSP1 PTH C7 OVOL1 CDKN2A STAR LHX6 CIDEC SMIM23 CDHR4 TAS2R50 GOLGA6C CALHM1 LAIR1 TPSB2 HKDC1 CTAGE4 BTNL8 PIH1D2 CHRFAM7A ADGRA1
VAX2 OR56A3 ZBP1 LRTM2 UBQLNL CITED1 C2CD4B MUC15 PLA2G2A KCNA2 IL27 MEPE C10orf105 SFTA2 GOLGA8K OR52N2 SERPINB8 TCAP RGS8 BCO1 NIM1K ITGAL HLA-DQA1 TSPYL4 NT5C1A
NT5C1B GPR61 OR52N5 ADGRF5 MEIG1 FITM1 GNAT2 EMCN DCAF8L2 MROH2A C9orf50 BTBD16 PTGDR GPRC5D DMBT1 NLRP5 CHTF8 CHRDL2 GH2 LRRC74B ALDH8A1 ATG4A FAM209B GPR20 MTSS1
TOP6BL MSTO1 ANKRD49 FGF19 SRC ATP11C CD160 FSHR DESI2 ERCC6L CMIP TUBGCP4 LOX SLC41A3 MRPL24 SMCHD1 ACBD3 DHX15 CAMK1G TPH1 RHOG P4HA1 ZNF148 ABHD2 RAB20
REEP2 CIART RANBP1 ZNF711 PSMB8 INTS15 SLC35F5 HAVCR2 ZNF141 PNPLA8 SZRD1 ZNF646 EEF1E1 RRP8 HYAL3 PRDM10 CENPI TUNAR POLR3K SLC22A14 TMEM151A RFESD COL6A6 TTC16 PRODH
TFDP1 MPZL2 TPTE KLF9 CCDC13 ZNF527 CTNNA3 HEATR5A PTPRB

Decreased expression (120):
DORIP1, CIITA, ALX3, MYCT1, RFPL2, BRINP3, CXCL2, HAS1, MEIKIN, NUDT18, CPLX1, TNFSF13, CRYAA, ITIH2, LEP, NRGN, SHBG, FAM86B2, PDZD9, GNG5B, H3C14, CRACDL, BBOF1, FMO3, C1QL3,
CFAP45, GZMM, ZNF577, CLIP4, CCDC17, TMEM229A, LBHD1, TSSK6, FER1L6, SPINK1, CLCNKA, PDZRN4, SEMG1, INSL6, HSD17B3, RSPH10B2, PABPC4L, B4GALNT2, B4GALNT1, SMPD1, TDRD10, ACSS1, PLET1, EBF3, HCLS1,
TTC22, ZBED6, ALOXE3, TTBK1, ECM1, QPCTL, SLC33A1, BST1, MYO15A, LRRC8E, ZNF594, CACNG4, DKKL1, SAT1, SAV1, ABR, PTPN23, CDYL, EFNB3, FARP2, SYT15B, BATF2, TMT1B, DLST, NINJ2,
PMFBP1, ZNF106, ITGB1BP2, COASY, CCDC92B, RMDN3, AGT, TMED9, B4GALT3, LLGL2, KCNIP1, HARS1, PI4K2A, ZNF687, MID2, SNURF, LRR1, NSDHL, MSN, SESN1, AARS1, LMTK2, BRPF1, EIF2B1, PDGFD,
OBSL1, NUDT9, PHB2, TMEM200A, SLC37A1, RBM22, TLE3, NUP42, NUBP2, RAB37, SFXN4, CTCFL, ZNF525, MYO5C, HHAT, ZNF189, ZNF45, SORBS1, PLAAT3, SMIM10L1
